# CRCGN012_HEPG2_24H:F03

Organism: Homo sapiens
Source: Harmonizome dataset Carcinogenome Chemical Perturbation Carcinogenicity Signatures
Set type: small molecule perturbation
Association: gene-small molecule perturbation associations by differential expression of gene following small molecule perturbation
Measurement: gene expression by L1000 assay

budesonide 5.34 um perturbation at 24 h in HEPG2 (Carcinogenome)

Increased expression (41):
MLLT11, P4HTM, ABCC5, CSK, PHKA1, RPL39L, PRKCH, C2CD2, NOTCH1, GRWD1, NMU, KLHL21, KIFBP, LCN2, CARMIL1, CXCR4, RPP38, DDIT4, LPAR2, ABHD6, CCL2, FCHO1, CYCS, STK10, MEST,
NR1H2, GNAI1, OXCT1, ANO1, NHERF1, GSTZ1, NFKBIA, PCNA, HERC6, INSIG1, TIAM1, ADRB2, CEBPD, HOMER2, E2F2, PXMP2

Decreased expression (18):
TARBP1, NGRN, HERPUD1, SPAG4, CDC20, CCNB2, SNX11, ZNF586, C2CD5, CD320, RPS5, FBXO7, SLC35F2, FOXO4, NFKBIE, B4GAT1, LOC124907782, ST6GALNAC2
